LJP006 SKBR3 3H-mitoxantrone-3.33
Homo sapiens, Enrichr library LINCS L1000 Chem Pert

Set type: genes differentially expressed after treatment with a drug or compound
Resource: https://clue.io/

Up-regulated or higher (39):
MAGEA3 SELENOP RAMP1 ATF3 IER3 SH3BGRL SNX2 ABAT CXCL2 MAOA TKTL1 DNAJC12 CD81 TUBB2B IFI6 SRP72 SERPINA3 MAGEA6 TUBB2A ZYX SERPINA5 CXCR4 STAB1 PPBP IGFBP2
WASHC4 EIF2S3 TXNIP PLEKHB1 THBS4 WFDC2 MNAT1 SHTN1 CDH1 EIF5A IGF2BP2 ITM2C TSPAN13 ALDOC

Down-regulated or lower (61):
ACP3, ADO, ARHGEF2, ARID4B, BASP1, BIK, CANT1, CCNE2, CCNF, CDC42EP3, CDR2L, COL6A3, CRISP3, CSGALNACT1, CYTH1, DLC1, DNAJB1, DPP4, EIF5, ENC1, EPAS1, FOLH1, FOXO3, GAS1, GATA2,
GJA1, HERPUD1, HNRNPDL, HSPA6, ID1, IL1R1, INHBB, KCNN4, KLF9, LIMCH1, MAT2A, MYC, NET1, NFKBIA, NOTCH2, PLCB1, RPS11, SLC38A2, SLC7A11, SMAD1, SMAD3, SMAD7, TACSTD2, TCF4, TFAP2A,
TGM4, TLE1, TM4SF1, TNFAIP2, TPSAB1, TPSB2, TRIB3, TUBA4A, WEE1, WIPF2, ZFAND5
